Organism: Homo sapiens
Source: Harmonizome dataset NIBR DRUG-seq U2OS MoA Box Gene Expression Profiles
Set type: drug perturbation
Association: gene-drug perturbation associations by differential expression of gene following drug perturbation
Measurement: gene expression by RNA-seq

Increased expression (4):
RHOG DESI2 RPL31 MT1E

Decreased expression (1):
- PRELID3A (PRELI domain containing 3A)

Gene list: BD-84-ZR31_0.1uM
Dose=0.1uM, (1S,2S,5S,8R,9S,10S,11R,15S)-9,10,15,18-tetrahydroxy-12,12-dimethyl-6-methylidene-17-oxapentacyclo[7.6.2.15,8.01,11.02,8]octadecan-7-one targeting NLRP3 (Novartis, 124220043)
Link: https://pubchem.ncbi.nlm.nih.gov/compound/124220043
